Organism: Homo sapiens
Source: Enrichr library RNAseq Automatic GEO Signatures Human
Set type: genes differentially expressed between conditions of a GEO RNA-seq study

Up-regulated or higher (250):
ABCC2, ABHD12B, ABHD4, AC007192.4, AC138969.4, ACACB, ADAMTS14, ADCY9, ADGRA2, AHRR, AIG1, AJUBA, AK5, AL513122.1, ALPK2, ANKRD13C-DT, APLP1, ARHGEF17, ARHGEF37, ARMCX2, ARMH4, ATOH8, B4GALT1, BEGAIN, BEX1,
BMERB1, BSCL2, BTBD8, C11orf68, C11orf87, C14orf132, CAP2, CBLB, CBS, CCDC80, CCL26, CD24, CDK15, CDK2AP1, CEMIP, CERCAM, CFH, CGNL1, CHST2, CMKLR2, COL1A2, COL4A1, COL4A2, COL5A1, COL5A2,
COL8A1, CPE, CREB3L1, CRYAB, CTAGE11P, CYB561A3, CYTIP, DAP, DEPTOR, DISP2, DLX5, DOCK2, DOCK5, DOK1, DRAXIN, ECH1, EFEMP2, EHD3, ELFN2, EMILIN2, ENPEP, EPB41L4B, EPHX1, ERMN, EVI5L,
F2RL2, FAP, FBN1, FBXO32, FGF13, FIBCD1, FKBP9, FMN2, FOXN3, FSCN1, FZD2, FZD7, GAA, GALNT5, GAS6, GASK1B, GCHFR, GLIPR2, GLIS1, GOLGA8N, GP1BB, GPC1, GPNMB, GPRC5B, GREM2,
GSN, HCN2, HHIPL2, HMCN1, HS3ST2, HS6ST1, HSPB6, HSPB7, HSPG2, IDH2, IFITM10, IGFBP3, IGFBP4, IGFBP7, IGFL3, IGSF9B, ITM2B, KANK1, KCNE4, KIAA0513, KIF26B, LAMA2, LAYN, LBH, LDB3,
LMF1, LOXL1, LOXL3, LRP10, LRP1B, LUM, MAGED1, MAN1B1, MAN2B2, MDGA1, MEF2C, MFAP4, MFGE8, MGAT5B, MIB2, MMP2, MOK, MRAS, MTRNR2L1, MTRNR2L12, MTRNR2L4, MTRNR2L6, MTRNR2L8, MXD4, MYPN,
NBL1, NEK10, NID2, NLRP1, NNT, NOL4L, NOTUM, NTN4, NTNG1, OXTR, P3H1, P3H2, P3H4, PADI2, PCDHB7, PCDHGA1, PCOLCE2, PDE1A, PDLIM2, PITPNM3, PKD1P6, PLPPR4, PLXNA3, PLXNB3, PRUNE2,
PSG4, PSG5, PTPRS, PYCR1, QSOX1, RAMP1, RASA4, RASA4B, RCAN2, RGPD8, RHPN1, RIN3, ROR1, RP1-152L7.5, RP11-1280N14.3, RP11-295K3.1, RP11-977G19.10, RTL8C, RXRA, SAMD11, SCN2A, SDC3, SEC16B, SEC23A, SECTM1,
SEL1L3, SERPINE2, SERPINH1, SIM1, SIPA1L1, SIPA1L2, SLC30A4, SLC38A4, SLC7A8, SMAD6, SMPD1, SNCAIP, SPARC, SPPL2B, SRGAP3, SRPX2, SSBP2, SSC5D, ST6GALNAC5, STAC2, STC2, STON2, SYNC, SYNPO2, TANC1,
TBC1D19, TBC1D2, TBC1D30, TENM3, TENT5B, TGFB3, TGFBI, TMEM119, TMEM8B, TNFRSF19, TNFRSF21, TNFRSF9, TP53, TRIP6, TSKU, TUBA1A, TUBB2A, VAMP1, VASN, XXBAC-BPG32J3.22, XYLT1, YIF1A, ZNF425, ZNF469, ZNF785

Down-regulated or lower (250):
ABCE1, ABCF2, AC005077.14, AC013461.1, AC127070.1, ADCY8, ADGRV1, AGFG1, AIF1L, AIM2, ANP32B, ARL5A, ATP11C, ATP6V1C1, BCAP29, BCCIP, BMAL2, BRIX1, CCDC50, CCDC86, CCT2, CDC25A, CEBPZ, CENPQ, CH507-9B2.1,
CHD1, CHST11, CLMN, CNDP2, COQ3, CTB-63M22.1, CTSC, CUL3, CWC22, DAW1, DDX18, DDX21, DDX3Y, DGKG, DNAJC8, DUSP6, EEF1E1, EFNB2, EIF1AY, EIF2A, EIF3CL, EIF3E, EIF4A1, ELK3, EMG1,
EMP1, EPAS1, ERI2, ERRFI1, ESF1, ETV4, EVI2A, EXOSC2, FAR1, FASTKD2, FBXO28, FERP1, FGF14, FHOD3, FOXL1, FOXP1, GALE, GALNT12, GFPT2, GLRX3, GPRC5A, GS1-114I9.3, GSTO1, GTPBP4, GYPC,
HAUS2, HBEGF, HGF, HMGA1, HMGA2, HOXC8, HSPA14, HSPD1, HTR7, IDH3A, IFT88, IGF2BP2, IL15RA, IL6R, INTS12, IPO5, ITGAX, ITGBL1, ITPR1, KDSR, L3MBTL4, LARP7, LCORL, LIN28B, LRRC34,
LTV1, LYAR, MAD2L1, MAGEA1, MAGEA6, MBD2, MCTP1, MCTP2, ME2, MFSD2A, MME, MND1, MRPL13, MRPS27, MRPS28, MRS2, MRTO4, MTIF2, MTSS1, NAA15, NAGS, NBPF14, NCAPG, NDC1, NET1,
NIPAL4, NLGN4Y, NLRP3, NOL11, NOLC1, NOTCH2NLA, NOTCH4, NPC1, NPM1, NSFP1, NSMCE4A, NT5E, NUCLEOLIN, NUMB, NUP205, NUP54, OAF, OAS1, ODC1, OLA1, ORC1, OSMR, PA2G4, PAICS, PAQR5,
PBK, PDE4DIP, PDPN, PFDN2, PLAGL2, PLAUR, PLK4, PLTP, PNO1, PNPT1, POLR3G, POP1, PPIE, PRKCD, PRMT3, PRPF40A, PSMD12, PYURF, RAB3IP, RAD18, RFC3, RP11-438J1.1, RP11-507K12.1, RP11-529K1.3, RP11-574F21.3,
RP11-641D5.1, RP11-761N21.2, RPL17, RPL22L1, RPL39, RPL9, RPS3A, RRP1, RTN4RL2, RTTN, SERPINB8, SHC3, SHLD2, SINHCAF, SKA1, SLC2A3P1, SLC38A1, SLC43A3, SLCO4A1, SMAD3, SMN1, SNRPFP1, SOCS3, SOCS6, SOHLH2,
SPRED2, SPRED3, SREBF1, SSB, ST18, STC1, STEAP1B, STRIP2, STUM, STX3, SULT1A4, SYF2, TAP2, TATDN1, TBCA, TCERG1, TEX56P, TFAM, TFPI, TFPI2, THAP12, TIMM21, TMA16, TMCC3, TMEM108,
TMEM273, TMX3, TNFRSF1B, TREM1, TRMT6, TSR1, TTLL4, TXLNG, TXLNGY, U2SURP, UBE2F-SCLY, USP53, USP9Y, UTP18, UTP20, UTY, VEGFA, WDR12, WDR35, WDR43, WDR74, WDR75, ZNF22, ZNF71, ZNF792

Gene set: Systematic Driving Gbm Invasion GSE87535 1
Study: GSE87535
